Rosiglitazone-10 mg/kg in Corn Oil-Rat-Liver-1d
Rattus norvegicus, Enrichr library DrugMatrix

Set type: genes differentially expressed in rat or human cells and tissues after a compound
Resource: https://ntp.niehs.nih.gov/drugmatrix/

Up-regulated or higher (320):
A2m, Acbd6, Acsl4, Adh4, Adi1, Adtrp, Agxt2, Aif1, Akr7a3, Anapc5, Ang, Apcs, Apoa1, Arf4, As3mt, Asgr1, Atp5f1d, Atp5mc3, Atp5pb, Atp5po, Atp6ap2, Atp6v1f, Avpr1a, Bsg, Bud31,
Bzw1, C1qa, C1qb, C1qbp, C1qc, C5h1orf210, C5h1orf50, Calm2, Ccl6, Cd14, Cd302, Cd3d, Cdc42, Cdh1, Cdk1, Cdo1, Cela1, Cept1, Ces1c, Ces1e, Cfi, Churc1, Cib1, Cideb, Cisd1,
Clpx, Clu, Cnppd1, Col18a1, Col4a1, Cops9, Cox14, Cox19, Cpb2, Cpq, Cpt1a, Cr1l, Creg1, Cstb, Ctsh, Ctsl, Ctss, Cuta, Cyp17a1, Cyp1a2, Cyp2a2, Cyp2c22, Dctpp1, Decr1, Depp1,
Dnajc15, Dram2, Dusp11, Eef1b2, Eif2s1, Eif2s2, Eif4ebp1, Emc3, Enpp2, Ephx1, Erlin1, Fabp7, Fcgrt, Fcna, Fgb, Fkbp11, Fmo1, Fmo5, Ftcd, Gadd45gip1, Gc, Gchfr, Gck, Gjb1, Glul,
Glyatl2, Golga7, Grpel1, Gsr, Gsta2, Gsta3, Gstp1, Guk1, Haao, Hacd2, Hacl1, Hadh, Havcr1, Herpud1, Hnrnpk, Hp, Hprt1, Hsbp1, HSD3B, Hspa8, Hspe1, Igfbp2, Il1rap, Insig2, Irf7,
Itih3, Jtb, Klkb1, Kynu, Lamp2, Lamtor2, Lcat, Lgals3bp, LOC100910973, LOC498277, LOC679725, LOC685548, Lrp11, Lsr, Lyve1, Marchf6, Mat1a, Mbl1, Mgmt, Mgst1, Micos10, Mmp14, Mrpl11, Mrpl17, Mrpl41,
Mrpl53, Mrps12, Mrps24, Mrps35, Mrps7, Mst1, Mterf4, Myd88, Naxe, Ndfip1, Ndufa5, Ndufb11, Ndufb5, Nedd8, Ninj1, Nme2, Nme3, Nob1, Npc2, Npm1, Nr1i2, Nrep, Nudt21, Nudt4, Nupr1,
Oas1k, Orm1, P4hb, Parl, Pbld1, Pck1, Pcolce, Pdia3, Pemt, Pfkfb1, Pgam1, Pgcka1, Plac8, Plau, Plg, Plrg1, Pnrc1, Pnrc2, Pold4, Polg2, Polr2g, Pon1, Ppp1ca, Ppp2r1b, Prdx2,
Prdx4, Proc, Psma4, Psma6, Psmb2, Psmc1, Psmd6, Psme1, Psme2, Pttg1ip, Rab11a, Rab29, Rab5if, Rack1, Rbm25l1, Rdh11, RGD1561181, RGD1564906, RGD1565157, RGD1565889, Rnf128, Rnls, Rpl10, Rpl10a, Rpl18,
Rpl21, Rpl32, Rps10, Rps11, Rps19, Rps20, Rps3a, Rps5, Rps8, Rpsa, S100a9, Sar1b, Scp2, Sdf2l1, Sec11c, Selenop, Selenow, Serpina10, Serpina3c, Serpina3m, Serpina3n, Serpina7, Serpind1, Slc22a7, Slc25a20,
Slc38a3, Slc40a1, Slc6a13, Smim14, Smim7, Snrpel1, Socs2, Sod1, Sod2, Sparc, Spcs3, Spp2, Ssna1, Ssr2, St3gal6, Stap2, Stmn1, Sub1, Sult1b1, SULT1C1, Sult2a1, Tarbp2, Tceal9, Timm13, Timm23,
Timm8a1, Tm4sf4, Tmbim6, Tmed2, Tmem176a, Tmem205, Tmem218, Tmem50a, Tmt1a, Tnfrsf9, Tprg1l, Tram1, Trim28, Tsku, Tspan12, Ttc1, Tusc3, Txn1, Txndc15, Tyrobp, Ube2b, Ube2l6, Ugdh, Ugp2, Ugt2b15,
Unc50, Upb1, Urah, Use1, Usp18, Vdac3, Vmp1, Vps25, Vps29, Vtn, Washc3, Xirp1, Yipf1, Ypel3, Ywhah, Zeb1, Zfand6, Zfp189, Zfp354a, Zfyve21

Down-regulated or lower (280):
Lactb2, Aadat, Canx, Slc25a30, Nit1, Tst, Uox, Azgp1, Hspa5, Chst10, Tmem150a, Lypla1, Sephs2, Tat, Mtarc1, C3, Ebp, C9, Akr1c14, Cisd3, Pccb, Ahcy, Pgk1, G0s2, Me1,
C1h11orf58, Abcc2, Kcna2, Capn15, Adipor2, Gfm1, Tmem14c, Pgrmc1, Acsl3, Isca2, Acox1, Rnase4, Lhpp, Atp5mc1, Coa5, Hrg, Alad, Ca3, Ddc, Ivd, Shmt2, Rpl29, Papss2, Tars1, Stac3,
Katnbl1, Sdhd, LOC120101643, Id2, Irf2bpl, Dgat2, Echdc2, Psme4, Serp1, Srrm2, Mvk, Gnmt, Hal, Gamt, Sc5d, Apoa2, Sptbn1, Fahd2a, Gnpnat1, Tmem256, Aifm1, Slc38a2, Nr1h3, Rida, Glod5,
Hnrnpm, Rarres2, Fbp1, Dhrs1, Lrp1, Tgoln2, Psmb4, Notch2, Enpp3, Pklr, Pigr, Cdv3l1, Perp, Pex5, Slpi, Sult1e1, Cdip1, Cyp3a23-3a1, Msmo1, Prodh2, Akr1d1, Mgat2, Acadvl, Apoe, Uso1,
Abi1, Popdc2, Scn4a, Gclc, Comt, Inhbe, Slc25a25, Serf2, Tsc22d1, Dus1l, Bpnt1, Adh1c, C5l1, Cyp2c11, Tubb4b, Bckdhb, Eif4g2, Slc27a2, Cox7b, Ndufb8, Sult1a1, Mrpl16, Ppp4r3a, Scarb1, Sert1,
Slc22a1, Napa, Csad, Plbd2, Acss2, Faap24, Sumo3, C4bpb, Acaa2, Gstt3, Etfb, Tcp1, Asic3, Gucy1b2, Smpd1, Asgr2, Ibsp, Ybx3, Psmd2, Insyn1, Nudt7, Ldha, Apoa5, LOC100125365, Adora3,
Pecr, Rps17, Ehhadh, Pmvk, Suclg1, Cxcl12, Alb, Nptxr, Vps51, Rrp7a, Prelid1, Serpini2, G6pc1, Plcg1, Dusp2, Mpc1, Mmp2, Map2k5, Ppp1r3c, Ammecr1l, Rbis, Rbp1, Fasn, Srd5a1, Mtarc2,
Macrod1, Prph, Fth1, Bkgd, Ssx2ip, Hmga2, Oaf, Tacr1, Phb2, Psmb3, Ldhal1, Aldh6a1, Grhpr, Pabir1, Ppa1, Cavin3, Atp5f1a, CES5, Mdh2, Dars1, Sdhb, Cbs, Gbe1, Pah, Acy1,
Fetub, Cmbl, Hsd17b2, Cyp3a18, Slco2b1, Cyp2e1, Idi1, Xpo7, Gstm1, Rpl12, F10, Eef2, Gusb, Prps1, Fdft1, Cyp7a1, Tgm2, Cdipt, Ghdc, Ehd1, Tmed7, Cyb5a, Slc22a18, Slc19a2, Fam120a,
Rpl6, Atp5f1c, Puf60, Rpl39, Serping1, Dapk1, Rtcb, Aldh3a2, Mvd, Aox1, Cp, Abcc6, Acadl, Pgap6, Nlgn2, Esd, Atp5mc2, LOC302085, Acadm, Alcam, Acaa1b, Hsd3b7, Samm50, Kmt2b, Ece1,
Plk2, Mrps5, Acsl1, Pacc1, Kank1, Pgls, Fabp1, Zfp36l1, Cyp51, Osgin1, Dynlt3, Apoc1, Mgat4b, Septin9, Lman1, Mgat3, Cpeb4, Baat, Nfe2l2, Smad5, Fbxw5, Furin, Acly, Hmgcs1, Amfr,
Banf1, Hadhb, Pts, Reep6, Pitpnb
